# Gata4 KO mouse GSE52317 sample 356

Organism: Mus musculus
Source: Enrichr library Gene Perturbations from GEO
Set type: genes differentially expressed after knockdown, knockout, mutation or overexpression of the named gene
Resource: http://www.ncbi.nlm.nih.gov/geo/

Up-regulated or higher (290):
4930578G10Rik, 5830417I10Rik, A730020M07Rik, Abca5, Acta1, Acta2, Adamts20, Adamtsl4, Adipoq, Agmo, AK129341, Akr1b10, Aldh1a1, Aldh1b1, Amot, Anapc7, Angptl7, Ankrd10, Ankrd45, Ano3, Ano5, Apc2, Apod, App, Arhgap8,
Arpc3, Arrdc3, Arxes2, Atoh1, Atp8a2, AW551984, Baiap2l1, Bbs2, BC002059, BC018473, BC080695, BC089491, Bend4, Bex1, Bhlhb9, Bmp5, Ca3, Casp12, Casq1, Cat, Ccbe1, Ccdc184, Ccdc32, Ccdc59, Ccdc68,
Ccdc8, Ccdc9b, Ccl11, Ccl8, Ccn2, Ccn4, Cd300ld5, Cd59a, Cd59b, Cds2, Cdv3, Cgref1, Chrm3, Cnksr1, Cnmd, Col14a1, Colq, Cox11, Ctsk, Cyfip2, Cyp2c66, Cyp2e1, Cyp4f18, Cys1, Cysltr1,
Dipk2a, Dlg2, Dnaja1, Dnajb1, Dnajc10, Dok5, Dynll1, Dynlt1a, Efna5, Lbp, Enpep, Epn3, Erdr1x, Fam184b, Fam81a, Fbxo44, Fhl1, Fmo2, Frzb, Fstl4, Fv1, Fzd8, G530011O06Rik, Gabra3, Gadd45g,
Gas5, Gcnt1, Gjd2, Gm13238, Gm21953, Gm3892, Gm3893, Gm4871, Gm5779, Gm7609, Gpr137b, Gpr158, Gpr83, Gprasp2, Gria3, Grk5, Grm1, Gsta3, Gvin-ps3, Gvin-ps5, Gyg1, H19, H2bc18, Hamp, Hcn1,
Hddc2, Herc6, Hsd3b4, Ier5, Ifit1, Ifit2, Ifit3, Ifit3b, Ift70a2, Ift70b, Igdcc4, Igsf1, Inmt, Iqgap2, Itga11, Itih5, Itpripl2, Kcnj11, Kif26b, Klhl1, Kpna2, Krtap4-26, Krtap4-6, Lalba, Layn,
Lce1a2, Lce1c, Lep, Lgalsl, Lgi1, Lims2, Lmcd1, Lratd1, Lrrc55, Man2a2, Manba, Map1a, Mapk4, Masp1, Mgst1, Mims2, Mme, Mpdz, Pfn2, Mpp7, Mpzl2, Mybpc1, Myh10, Myh7, Myl9,
Mylk4, Myot, N4bp2l2, Neb, Neil2, Nherf4, Ninj2, Nnat, Nos1, Npc1, Npr3, Nr4a1, Nrg4, Nuak1, Oas2, Oasl2, Or10a49, Id3, Or52e19b, Or52s6, Or6c8, Or7g27, Osbpl6, Ostn, P3h2,
P4ha1, Pacsin1, Parp16, Pate11, Pck1, Pcsk6, Pde7b, Pdgfd, Pdk1, Pdlim3, Peds1, Penk, Per2, Pkig, Pla2g4e, Plac8, Plet1, Polq, Ppp1r10, Prkcq, Ptgfr, Pts, Ptx4, Pxmp2, Pxylp1,
Rab27b, Resf1, Rgs2, Rgs6, Rgs7, Rn4.5s, Rnasel, Rnf152, Rps6ka2, Rtp4, Rxfp1, Samd9l, Scd1, Scd2, Scgb1c1, Scn1b, Scn4b, Sema3c, Serf2, Shisa2, Sipa1l1, Six4, Slc15a2, Slc17a7, Slc7a1,
Slfn2, Slit2, Slit3, Snap91, Spink4, Srpx, Sv2b, Tafa2, Tbx15, Tchhl1, Tex19.1, Tfpi, Tgfb2, Tgfb3, Tgm2, Thbs2, Thsd7a, Timp3, Timp4, Tlcd4, Tmc5, Tmc7, Tmem108, Tmem181c-ps, Tmem196,
Tnfrsf10b, Tnfsf18, Tnnt1, Tox3, Tpm2, Trappc4, Trim30a, Trp63, Tspan5, Tspan8, Uchl1, Usp18, Vegfd, Zbtb16, Zcchc9

Down-regulated or lower (310):
Rapgef6, Nlrp4e, Cxcl9, Ino80c, Grk3, Pfkfb2, Frem2, Slc4a4, Pcdhb20, Rbm48, Elovl7, Pcdhb19, Pcdhb4, 1700010B08Rik, Nhsl1, Arhgap20, Haus2, Ogdhl, Dhrs7c, Cidea, Echdc1, D17H6S56E-5, Tmtc2, Lrrc9, Mttp,
Pcdhb11, Mt2, Klk1b11, Naaladl2, Plekhh1, Myh7b, Itgam, 2010001K21Rik, Vmn1r211, Mmp15, Hcn2, H2-Ab1, Potefam3a, A530016L24Rik, Metap1d, Ddx60, Prune2, Lrrc69, Ptpn3, Oxsm, Acss3, Ptgds, Rad1, Zfp85, Rnf207,
Slc22a3, Zfp758, Myom2, Slc37a2, Tirap, Riok3, Mrgprh, Aph1a, Rasl10a, Lama5, Lilrb4b, Art3, Scd4, Prps2, Btbd35f2, Lclat1, Pde1c, Esco1, Mmp12, Zfp119b, Ndrg4, Dglucy, Cenpa, AW112010, Gm3642,
Mtss1, Lcn2, Egr1, Mir490, Adra1a, D7Ertd443e, Tnfaip2, Fdft1, Pfkfb1, Abhd18, Smarcd1, Zfp943, Dusp18, Akr1c14, Dph6, Bbs7, Il13ra1, Efnb3, BC026585, Ganc, Cd209f, Or5m3b, Mir202, Myrfl, Serpina3n,
BC004004, Cd163, Fuca2, Cers6, Csf1, Acsm5, Bcat2, Gramd1b, Phkg1, Rasl11b, Setdb2, Lix1, Paqr9, Trmt5, Akr1b1, Abhd2, Ppil1, Klk1, Fbp2, Tac1, Serpina9, Kcnip2, Hemk1, Rmc1, Pde3a,
Prss55, Dsg2, Gm3002, Snord1b, Tmprss13, Galt, Drc8, Carns1, Ppil6, Rrad, C4bp-ps1, Tlr7, Apol7c, Slc25a37, Clcn3, Meox1, Acad12, Retsat, Strip2, Abca12, Nudt19, Gsto2, Pcdhb12, Klhdc8a, Epb41l4a,
Zfp980, Snord115, Or8u3, Gnb3, Mrps25, Mirlet7g, Higd1a, Gstp2, Asb5, Prkab1, Trim63, Zfp947, Cenpf, Pole4, Agtr1a, Rragd, Pcdh17, Arc, Slc38a4, Polr1e, Colec12, Plekha7, Xlr, Pramel17, Fhod3,
Lrrc3b, Plk1, Bche, D630028G08Rik, Myocd, Dhrs11, Ttc12, Glmn, Adamts3, Vmn1r155, Rbfox1, Trpc3, Cish, Pcdhb7, BC023105, Ctsc, Gm5512, Ush1c, Washc3, Kbtbd13, Cyp51, Egf, Igfals, Them6, Rad51c,
Ms4a4a, Serpinb8, Phka2, Klk1b22, Slc29a2, Nt5dc3, Kdg4, Agtpbp1, Sfxn4, AI593442, Or5m9b, Npas2, Rp1, Antxr2, Dsc2, Kcnj14, Kcnv2, Apol11b, Cfap300, Tipin, Gabrg3, B3galt2, Casp1, Rftn1, AF366264,
Ermardl2, Cyp4f16, Lrrc1, Pop1, Aasdh, Smim5, Lars2, Vmn1r222, Ctsf, Rragb, Gm11517, Arpc5, Rps3a1, Klk1b21, Sult6b2, Doc2g, Zfp385b, Coro2b, Adamts7, Hjv, Scin, Nudt6, Gm3173, Apobec1, Slc60a2-ps2,
Ifi208, Iigp1b, Fbxo5, Thap6, Lnx1, H2-Eb1, Mir216b, Cyb5a, Nrros, Snord87, Cd300ld, Cwc22, Serpinb10, Rabgap1l, Msr1, Colec11, Csdc2, Rnf157, Ccl12, Cd226, Spryd7, Xlr3b, Gstp1, Gm826, Arhgef37,
Mir208a, Ccn1, Gpd1, Sun3, Tec, Pah, Vmn2r99, D130050E23Rik, Egfbp2, Syk, Ralgps2, Emilin2, Npl, Mirlet7c-1, Gadd45a, Gm16405, Fgf16, Gm12250, Rnf122, Snora28, Ints14, Csta2, Cdh20, Nlrp9c, Coq2,
A630001G21Rik, Pttg1, Rad9b, Trim13, Osbp2, Nt5c3, Snora44, Impa2, Ankrd29, Vwa8

Study: GSE52317
